Set: QPRT
Species: Homo sapiens
Database: Harmonizome dataset CM4AI KOLF21J CRISPRi Gene Perturbation Atlas
Description: quinolinate phosphoribosyltransferase. This gene encodes a key enzyme in catabolism of quinolinate, an intermediate in the tryptophan-nicotinamide adenine dinucleotide pathway. Quinolinate acts as a most potent endogenous exitotoxin to neurons. Elevation of quinolinate levels in the brain has been linked to the pathogenesis of neurodegenerative disorders such as epilepsy, Alzheimer's disease, and Huntington's disease. [provided by RefSeq, Jul 2008] (NCBI Entrez Gene Database, 23475)
Set type: gene perturbation
Association: gene-gene perturbation associations by differential expression of gene A following perturbation of gene B
Measurement: gene expression by RNA-seq

Increased expression (259):
TRIM60, CTRC, KNG1, IGFL3, ENTHD1, BTC, TRIM15, CELA3A, SLC35G5, HES3, CASP4, SCGN, AKR7L, NPAP1, PRB2, SPDYE6, SYCP1, TAS2R3, XPNPEP2, TMPRSS11F, FAM187B, LAPTM5, RNF17, SLC6A7, DDN,
AZGP1, CX3CR1, CCDC38, LRRIQ4, HBZ, TREML1, PRR22, ABCA4, SERTM1, SLC22A7, NWD1, MEIKIN, LACTBL1, F2, SPDYE4, XCL1, GYPB, TRPV6, ADAMTSL5, ZNF556, ADGRE3, KIAA2012, TTPA, A1BG, KIAA1755,
NXPE2, KRABD1, GASK1B, SLURP2, H1-6, STYXL2, ERVW-1, HAO2, GBP6, AVPR1A, ALX3, MYH7, GARIN1A, GARIN5B, MEIOSIN, LY6S, PNMA6F, TBC1D3I, RBM33-DT, NHERF4, LOC124906010, MDFIC2, RHEX, H3-7, DEFB131A,
FMOD, CYP2C9, IL9, DMBX1, HAPLN2, SCRT2, SIM2, CYP3A4, CATSPER1, CD79A, FCER2, MAG, TLR8, C1QL2, MYOC, LMNTD1, TMPRSS6, ASB9, XKR3, MYL10, MROH5, TAS1R1, BCKDHB, PLB1, GSC,
NXPE4, OR13A1, BTNL2, GCOM1, DUOX2, SLC32A1, TDRD10, SLC6A12, TAF7L, ENTPD3, LMOD2, RAB40AL, CFB, KCNS1, PIH1D2, CALML6, SLFN12L, PRSS54, KRT12, KRT17, GBA3, FNDC9, RNF112, OXGR1, DQX1,
TEX12, PTPN22, HLA-DOB, RBBP8NL, IGIP, CLUL1, OSR1, KCNA7, KRT39, PCSK2, ADAM18, DKK1, ZPBP, MYLK2, PFN4, HAND2, NGB, KCNV1, MLXIPL, RBM24, NT5DC4, B4GALNT2, CTSS, CTSE, NOBOX,
HIGD2B, STRC, NTSR2, AMER3, MEIG1, TPRX1, DDX53, CHRDL2, IFITM10, CACNA2D4, PADI4, SUN3, POTEJ, TMEM86B, WDFY4, ECM1, ACAN, PTGDR, SLC10A5, AKAP14, MAP10, HNRNPA1L3, ERN2, HDGF, ADHFE1,
PARP14, PCDH1, POLR1E, KLF12, SVOPL, TUBE1, HERC3, ARL8A, EAF1, ATP11B, CFAP96, APOBEC3C, PTGFRN, PLA2G7, RSRP1, DNASE2, SLC30A1, STRIP2, NAALADL2, ADAMTS8, PCDHB4, AQP3, TAS2R13, GAD1, ZNF180,
MMUT, SLC45A3, GABPB2, UAP1L1, ZNF219, TNR, ITGA11, PDCD6IP, CLDND1, RABGAP1L, KNDC1, MTMR9, PSEN1, RRAS, TANC1, MAP4K4, DRC4, RCN1, C12orf43, RNF166, SLC16A6, SHD, HYPK, ARMC12, ARHGEF38,
PIMREG, TFRC, TXNIP, ZNF740, AKNA, EPB41L3, NDUFA10, GSTCD, UTP25, AGFG1, FASTKD2, POLR3B, IGFBP4, TEN1, MLEC, SEPTIN8, OTX2, TPD52L1, HSH2D, KRCC1, EFNB2, PLXNA2, AP3B2, ZNF354A, KLF3,
MATK, FUNDC1, CERS4, LTN1, TMEFF1, TANK, NPIPB5, NFE2L2, NEURL2

Decreased expression (111):
- DGCR6 (DiGeorge syndrome critical region gene 6)
- ZNF396 (zinc finger protein 396)
- IFIT1 (interferon induced protein with tetratricopeptide repeats 1)
- RAPGEF3 (Rap guanine nucleotide exchange factor 3)
- QPRT (quinolinate phosphoribosyltransferase)
- TULP2 (TUB like protein 2)
- BEST1 (bestrophin 1)
- CCNP (cyclin P)
- H1-3 (H1.3 linker histone, cluster member)
- PDE1B (phosphodiesterase 1B)
- LRRC36 (leucine rich repeat containing 36)
- CYP2C19 (cytochrome P450 family 2 subfamily C member 19)
- SHBG (sex hormone binding globulin)
- TAS2R19 (taste 2 receptor member 19)
- RNASEL (ribonuclease L)
- MAS1 (MAS1 proto-oncogene, G protein-coupled receptor)
- GALR2 (galanin receptor 2)
- SPMIP11 (sperm microtubule inner protein 11)
- SRL (sarcalumenin)
- CXCL2 (C-X-C motif chemokine ligand 2)
- HPCAL4 (hippocalcin like 4)
- LYVE1 (lymphatic vessel endothelial hyaluronan receptor 1)
- BDKRB2 (bradykinin receptor B2)
- AKNAD1 (AKNA domain containing 1)
- SPAAR (small regulatory polypeptide of amino acid response)
- SERPINA5 (serpin family A member 5)
- PDZRN4 (PDZ domain containing ring finger 4)
- PCDH12 (protocadherin 12)
- ARSA (arylsulfatase A)
- TMEM39B (transmembrane protein 39B)
- RMDN2 (regulator of microtubule dynamics 2)
- AGPAT1 (1-acylglycerol-3-phosphate O-acyltransferase 1)
- DPH1 (diphthamide biosynthesis 1)
- NOP9 (NOP9 nucleolar protein)
- TRIM44 (TRIM family member 44)
- SLC16A14 (solute carrier family 16 member 14)
- SCARF2 (scavenger receptor class F member 2)
- XRCC3 (X-ray repair cross complementing 3)
- KIDINS220 (kinase D interacting substrate 220)
- LGALS3 (galectin 3)
- STYK1 (STY kinase 1)
- GPR183 (G protein-coupled receptor 183)
- TMEM181 (transmembrane protein 181)
- CCDC78 (coiled-coil domain containing 78)
- H3C6 (H3 clustered histone 6)
- RUNDC3A (RUN domain containing 3A)
- WDR36 (WD repeat domain 36)
- MED25 (mediator complex subunit 25)
- NAPEPLD (N-acyl phosphatidylethanolamine phospholipase D)
- ZNF26 (zinc finger protein 26)
- CENATAC (centrosomal AT-AC splicing factor)
- SLFN13 (schlafen family member 13)
- SPATA7 (spermatogenesis associated 7)
- SLC30A6 (solute carrier family 30 member 6)
- NDOR1 (NADPH dependent diflavin oxidoreductase 1)
- THYN1 (thymocyte nuclear protein 1)
- POLR3H (RNA polymerase III subunit H)
- SSH2 (slingshot protein phosphatase 2)
- CCN2 (cellular communication network factor 2)
- EYA2 (EYA transcriptional coactivator and phosphatase 2)
- RHPN1 (rhophilin Rho GTPase binding protein 1)
- LIPE (lipase E, hormone sensitive type)
- CEP41 (centrosomal protein 41)
- ZFR (zinc finger RNA binding protein)
- LMAN2 (lectin, mannose binding 2)
- ADCY3 (adenylate cyclase 3)
- CCDC194 (coiled-coil domain containing 194)
- CSGALNACT1 (chondroitin sulfate N-acetylgalactosaminyltransferase 1)
- RUFY2 (RUN and FYVE domain containing 2)
- TMEM179 (transmembrane protein 179)
- CRLF2 (cytokine receptor like factor 2)
- SLC16A10 (solute carrier family 16 member 10)
- SLC47A2 (solute carrier family 47 member 2)
- COL16A1 (collagen type XVI alpha 1 chain)
- CDKN2D (cyclin dependent kinase inhibitor 2D)
- CEMIP (cell migration inducing hyaluronidase 1)
- BORCS8 (BLOC-1 related complex subunit 8)
- FANCC (FA complementation group C)
- SBK2 (SH3 domain binding kinase family member 2)
- SIGLEC10 (sialic acid binding Ig like lectin 10)
- NFIX (nuclear factor I X)
- TBC1D9 (TBC1 domain family member 9)
- TBX22 (T-box transcription factor 22)
- PARP10 (poly(ADP-ribose) polymerase family member 10)
- CEP19 (centrosomal protein 19)
- TGFB2 (transforming growth factor beta 2)
- NALF2 (NALCN channel auxiliary factor 2)
- ENTPD4 (ectonucleoside triphosphate diphosphohydrolase 4)
- PSAT1 (phosphoserine aminotransferase 1)
- BECN1 (beclin 1)
- EID1 (EP300 interacting inhibitor of differentiation 1)
- ZNF385D (zinc finger protein 385D)
- DNAAF5 (dynein axonemal assembly factor 5)
- SFT2D1 (SFT2 domain containing 1)
- NRTN (neurturin)
- CERK (ceramide kinase)
- SLC7A5 (solute carrier family 7 member 5)
- GNG11 (G protein subunit gamma 11)
- IPO13 (importin 13)
- CDCA2 (cell division cycle associated 2)
- RANBP17 (RAN binding protein 17)
- TCHP (trichoplein keratin filament binding)
- SLCO1B1 (solute carrier organic anion transporter family member 1B1)
- CCM2 (CCM2 scaffold protein)
- GRPEL1 (GrpE like 1, mitochondrial)
- GCNT4 (glucosaminyl (N-acetyl) transferase 4)
- EPG5 (ectopic P-granules 5 autophagy tethering factor)
- LYSMD1 (LysM domain containing 1)
- MEGF9 (multiple EGF like domains 9)
- ZNF785 (zinc finger protein 785)
- TBC1D12 (TBC1 domain family member 12)
